Organism: Homo sapiens
Source: Enrichr library LINCS L1000 Chem Pert
Set type: genes differentially expressed after treatment with a drug or compound
Resource: https://clue.io/

Up-regulated or higher (62):
CIZ1, DICER1, IDH2, HSPA1L, TMEM230, CLPX, GAPDH, ARHGAP28, HBB, DSG2, CBFA2T2, NOTCH1, SORBS3, CFAP45, PTK2B, HLA-DRA, EP400, DLGAP1, GRID2, CRBN, APBA1, ALDH3B1, CDKN2D, AKT1, CA12,
IL22RA1, GPR12, PRKCI, CBLL1, GMNN, COCH, DPT, ARIH1, RRP8, ITPR1, ADCY9, NAXD, ATP5PF, RBM15B, CDC14B, CLTA, IFT74, PPFIBP2, CHRDL1, BTF3P11, CACYBP, DNAJC9, CDK2, CREB1, ITGB3,
STXBP2, ENPP1, ADH5, CYP2W1, MSH6, LHFPL6, BATF, JUN, DLGAP4, KBTBD11, ABL1, GOSR2

Down-regulated or lower (27):
ADM AMD1 APOA1 ASB1 ATP6V1D ATP9A CD47 CDC14A CDKL5 CIAO3 DAXX DLGAP1 DUSP3 FLJ11292 FOLH1 GUCY1A2 KIFBP LAGE3 MYL9 OXCT1 PAFAH1B3 PPP1R13B PTMA RAB31 STAT5B
TGFBR2 TIMM17B

Set: CPC006 VCAP 24H-dl-pdmp-64.0
